# CPC006 SW948 6H-BRD-K15563106-177.6

Organism: Homo sapiens
Source: Enrichr library LINCS L1000 Chem Pert
Set type: genes differentially expressed after treatment with a drug or compound
Resource: https://clue.io/

Up-regulated or higher (45):
IER3IP1, UBAP2L, KDM4A, ARID5B, NUDT21, PYGO1, UTP14A, PPIA, ADAMTS8, MAP2K2, ANXA2P2, ITGB3, IFNAR1, P2RY2, NPR3, ATP6V0A1, IRS4, HUS1, MTMR7, CD44, NCR3, CLOCK, ATP2B3, ANXA2P1, MEAK7,
PTPRC, PATJ, NR0B1, GABBR2, IDH3A, EIF2S2, LOXL2, KBTBD11, RBCK1, NPR2, LOC220594, DPYSL4, CAPN10, NR0B2, PRKG1, KIR3DL1, AGER, PPFIBP2, CARMIL1, P2RY14

Down-regulated or lower (33):
- RPL39L (ribosomal protein L39 like)
- EPAS1 (endothelial PAS domain protein 1)
- C10orf95 (chromosome 10 open reading frame 95)
- CROCC (ciliary rootlet coiled-coil, rootletin)
- CCDC106 (coiled-coil domain containing 106)
- AGGF1 (angiogenic factor with G-patch and FHA domains 1)
- F7 (coagulation factor VII)
- CBX8 (chromobox 8)
- ACTB (actin beta)
- CRYBB2P1 (crystallin beta B2 pseudogene 1)
- APPBP2 (amyloid beta precursor protein binding protein 2)
- EED (embryonic ectoderm development)
- ITGB3BP (integrin subunit beta 3 binding protein)
- YJU2 (YJU2 splicing factor homolog)
- CRK (CRK proto-oncogene, adaptor protein)
- GTF3A (general transcription factor IIIA)
- ADM (adrenomedullin)
- CHN2 (chimerin 2)
- GTF2IRD1 (GTF2I repeat domain containing 1)
- EFCAB11 (EF-hand calcium binding domain 11)
- ADAM28 (ADAM metallopeptidase domain 28)
- TP53 (tumor protein p53)
- DNAH3 (dynein axonemal heavy chain 3)
- EPHB1 (EPH receptor B1)
- GATA2 (GATA binding protein 2)
- CHEK2 (checkpoint kinase 2)
- DICER1 (dicer 1, ribonuclease III)
- CHMP6 (charged multivesicular body protein 6)
- ARL3 (ARF like GTPase 3)
- ARPC2 (actin related protein 2/3 complex subunit 2)
- FAM222B (family with sequence similarity 222 member B)
- PLPP1 (phospholipid phosphatase 1)
- CARD10 (caspase recruitment domain family member 10)
